Silenced gene: TNFAIP8L1
Species: Homo sapiens
Database: CM4AI KOLF21J CRISPRi Gene Perturbation Atlas, Harmonizome

Up-regulated genes (196):
GPR26 PIWIL1 ICAM2 CYP26B1 HBA2 NRGN GLYAT POF1B TNFSF15 TMPRSS3 GNAT1 CAPSL FAM237B POU4F1 TEKT2 TSLP MINAR2 GPR61 CASQ1 COXFA4L3 CEACAM6 CD3E CHI3L2 TMEM276-ZFTRAF1 H2AC6
PRR20G PGAP4 UMOD EPGN MAGEA3 CD80 SMCO3 ZNF593 C13orf46 LILRB1 SPRN MAN1B1 TRIM17 CSTA ERICH6B POU6F1 PTPN22 DNAJC5B GNS EGFR MAGEB2 IGLL1 TM4SF1 LRAT PPP1R14D
IL17B KLRC1 CXCR6 ENTPD8 TUBA3E SPINT4 NYX ASCL2 RNASE7 CSNK2A3 RAB7B AIRE CYBB SEPTIN1 ATP8B3 TCN1 NTRK1 CDH5 TAF9B ARSB TFF2 IAH1 KCNC2 CNGB1 RCAN3
ARSH OR2B6 GNPTG OR5B2 ASCL5 MIP CD6 ACY3 MS4A5 F11R PWWP2A SERPINB4 KCNE1 IGFBP1 KBTBD13 SPATA3 USP42 EFCAB3 PRSS54 VTCN1 CEACAM16 SLC5A1 PRSS57 STRA8 MSX1
IL5 CORO2B NKX6-1 RTBDN KCNF1 HOXD13 DERPC CCR3 LAYN TEX13B CCS NR1I3 SPRR2F CBLN2 TACC3 PGM5 GRK1 ZG16 ARMCX5-GPRASP2 SLC25A34 TIGIT OR9Q1 RAET1E ZCCHC12 BSX
SSX3 C8G BARHL1 S100A14 OOSP4A ARRDC5 FAM240C KMO RLF SELL PRB4 HBE1 KCNA6 TBC1D20 ASB9 OSR2 DAPL1 OR6B1 CT55 TMEM275 BMP15 ZNF470 ASPDH CERS2 ATP4B
KMT5B SMIM5 CFC1 PNLIPRP3 OR6F1 CDH19 ATOH1 DRD5 ITPKA NOCT MRPL55 LY6H DMRTB1 SLC5A7 ADGRE1 LSM3 CDC14C CXCL16 RIIAD1 APIP UNC45B SPATA1 CER1 TRAPPC3L LORICRIN
ABHD15 H4C7 TRIM55 UGT2B7 NOBOX KCNV1 CCNB3 SLC22A9 IL19 IGFL3 PRG2 GDF7 CALHM1 CPLX1 OPALIN ACSM5 LOC124900192 MAGEB17 MYOM2 DEFB109B PXT1
